Organism: Mus musculus
Source: Enrichr library RNAseq Automatic GEO Signatures Mouse
Set type: genes differentially expressed between conditions of a GEO RNA-seq study

Up-regulated or higher (250):
5031439G07Rik, 9030619P08Rik, Abcb8, Abcc4, Abcd2, Abcd3, Abcg2, Abhd4, Abhd6, Acaa1a, Acaa1b, Acad10, Acad12, Acadl, Acadm, Acads, Acadvl, Acot1, Acot2, Acot8, Acox1, Acsf2, Acsf3, Afg3l1, Akr1c18,
Aldh3a2, Aldh9a1, Amigo2, Anxa7, Ap1s1, Apmap, Atp5mc3, Atp5mj, Atp9a, BC004004, Bhlhb9, Bkgd, Bsg, Ca2, Capns1, Chchd10, Chchd2, Chpt1, Chrna2, Cisd3, Clstn3, Clybl, Cmbl, Coasy, Cops6,
Copz2, Coq8b, Cox6b1, Cpt2, Crat, Csrp3, Cst3, Ctps2, Ctsd, Ctse, Cyp4a10, Cyp4a12a, Cyp4a12b, Cyp4a14, Cyp4a31, Cyp4a32, Cyp51, Dab1, Dbi, Ddt, Ddx56, Decr1, Decr2, Def8, Dhcr24,
Dhrs4, Dhrs7b, Dlst, Dnpep, Ebp, Ech1, Eci1, Ehhadh, Ephx2, Erg28, Ermp1, Etfdh, Fabp1, Fabp2, Fads2, Fam241b, Fars2, Fbp2, Fdft1, Fdps, Fitm1, Fth1, Gaa, Gal3st1, Galk1,
Gatb, Ggct, Gnas, Golm2, Gpat3, Gpx4, Grhpr, Gstk1, Gstm4, Gstt2, Hacl1, Hadh, Hadha, Hadhb, Hcfc1r1, Hmgcl, Hmgcs1, Hprt1, Hsd17b11, Hsd17b12, Hsd17b4, Hsd17b7, Hsdl2, Hspd1, Hspe1,
Hycc1, Idi1, Khdrbs3, Krt23, Krt79, Lgals1, Lss, Map1lc3a, Mcat, Meig1, Mfsd12, Mgll, Micu1, Mipep, Mknk2, Mmab, Mogat1, Mrap, Mrpl16, Mrpl17, Mrpl45, Mrps27, Msmo1, Psap, Mvd,
Mvk, Myh14, Nadk, Nagk, Ndufc1, Nmnat1, Nnt, Nr1d1, Nrp2, Nsdhl, Nsmce1, Nt5dc2, Nt5e, Oplah, Pdzk1ip1, Pebp1, Pgam1, Pgd, Phb1, Pla2g6, Plbd1, Pltp, Pmm1, Pmvk, Pold2,
Pold4, Poldip2, Ppif, Prss8, Prxl2a, Psma5, Psma7, Psmb5, Psmd4, Psme1, Rab34, Raet1e, Rarres1, Rdh11, Rdh16, Retsat, Rexo2, Rnpepl1, Rogdi, Ropn1l, Rsph3b, Rtn4, S100a10, Scamp4, Cd36,
Scpep1, Sema5b, Serinc2, Sigmar1, Sirt5, Siva1, Slc16a11, Slc16a13, Slc25a20, Slc27a1, Slc35f2, Slc39a5, Slc48a1, Smdt1, Smo, Acat2, Sphk2, Spire2, Spon2, Suclg1, Sulf2, Taldo1, Me1, Tecr, Ten1,
Them7, Thnsl2, Timm50, Tlr5, Tm7sf2, Tmem134, Tmem184a, Tmem97, Tmem98, Tomm5, Trappc6a, Triobp, Tubb4b, Tufm, Uap1l1, Ubqln2, Uck1, Ucp2, Ugdh, Ugt1a5, Vnn1, Vnn3, Vwa8, Zswim7, Zwint

Down-regulated or lower (250):
Kynu, Ankrd13c, Pim3, Scaf4, Fgd6, Nedd4l, Pfkfb2, Man2a1, Syne2, Bhlhe40, Per1, Carmil1, Inpp4a, Nrbp2, Srrm2, Slc22a28, Pcf11, Cdkn1a, Lama3, Kcp, Apc, Ptprk, Rad54l2, C9, Col5a3,
Trp53inp1, Serpina12, Dusp16, Slc45a3, Cps1, Tff3, Atf7, Gsdmd, Il6ra, Ccnf, Il15ra, Ces1c, Bnip2, Slc25a47, Cldn1, Rora, Med12, Zfp780b, Hectd1, Rapgef6, Prrc2c, Cry1, Zfp397, Gabpb2, Cmah,
Enho, Ddx5, Cfhr4, Enpp2, Zfc3h1, Slc22a7, Itih2, Iws1, Macf1, Tasor, Cyp39a1, Nox4, Zfp281, Rasgef1b, Zranb1, Ppp1r1b, Cyp2d37-ps, Mup21, Ces1b, Tlk1, Rnf20, AI182371, Myo6, Cyp2c70, Ccnt1,
Lpin1, Abca8b, Hsd11b1, F5, Rab9b, Lurap1l, Rnf169, Rhobtb1, Epc1, Stag2, Zfp276, Shld2, C8a, Kat6a, Chd7, Gpc4, C1s1, Dhx9, Zfp592, Gprin3, Akr1c14, Alcam, Med13l, Aox3, Col27a1,
Cyp2d40, Cbs, Ppp1r10, Ppp4r2, Nfib, Gulo, Bptf, Cpeb2, Ugt2a3, Celf1, Slc17a2, Tshz2, Larp4b, Avpr1a, Mup3, Nipbl, Prdm2, Gm13722, Tmcc1, Zfp236, Skil, Ern1, Insr, Ep300, Josd2,
Btaf1, Dmd, Hyal1, Tsc22d3, Errfi1, Msl2, Zfp207, Serpina11, Cped1, Tle1, Amy1, Klf15, Clock, Pbrm1, Noct, Mafb, Zbtb20, Cyp1a2, Cfhr2, Zfp715, Herpud1, Bod1l, Lrp6, Tob2, Cfi,
Aire, Lrrc58, AA986860, Mbtd1, G6pc1, Atp11b, Il1rap, Ubr2, Zfp146, Gm8941, Afm, 9330151L19Rik, Pklr, Bco1, Ifrd1, Kcnc3, Ppig, Kmt2d, Plxnb1, Enpep, Mmd2, Irf5, Cxcl12, Prpf38b, Pdilt,
Tmc7, Akap13, Ppp1r3b, Tarbp1, Dpy19l1, Igf1, Rnf144b, Taok2, Mrtfb, Baiap2, Hcn3, Arl5b, Kansl1, Ghr, Serpina1e, Adh7, Lnx2, Dusp1, Slc38a2, Cabyr, Gm3052, F11, Tsc22d2, Serpina3c, Son,
Sdc2, Itpr1, Nnmt, Slc30a10, Sult1a1, Slc25a51, Rock1, Map3k13, Yod1, Sdr9c7, Ankrd11, Srrm4, Parp4, Tsku, Pfkfb3, Mug2, Chd2, Inhba, Miga1, Gjc3, Nat8f7, Dido1, Kmt2e, Il1r1, Rdh5,
Crebbp, Safb, Ahsg, Serpina1c, Tent5a, Hsd3b5, Slc22a30, Ppp4r3a, Ctcfl, Gin1, Mug1, Ttc39c, Rbp1, Myo1b, Atosa, U2surp, Foxo1, Cep85l, Phf3, Tmem72, Socs4, Tcim, Trim25, C4bp, Pygl

Gene list: Genome Resequencing Liver Model GSE121057 2
Study: GSE121057
